# CPC014 NPC 24H-BRD-K97764662-10.0

Organism: Homo sapiens
Source: Enrichr library LINCS L1000 Chem Pert
Set type: genes differentially expressed after treatment with a drug or compound
Resource: https://clue.io/

Up-regulated or higher (142):
SLC30A10, ACTL7A, PLXNA1, SNAPC3, NFATC3, CCL25, MAP2K3, ZNF10, LEPR, PLXNB2, SNAP25, ITGA6, VIPAS39, ZNHIT1, WWOX, SLC35E2A, PKLR, KERA, ORC1, AAGAB, PLXNC1, IMPG1, POLR3F, NBR1, SRGN,
SLC27A3, CDC42EP4, BRD3OS, CTF1, ADD3, SPN, ABCC5, NQO2, MSX1, SSTR3, RIMS2, CTRB2, TCP10L, PRY, RPL18, GFI1, DICER1, ZRSR2, HUS1, AOX1, KAT7, BTF3P11, RBMS1, CETN2, SLC29A1,
PLSCR2, NUDT9, PLXNB1, SPINK2, LIMCH1, GNL3L, SLC22A1, KCNJ5, DTNA, TMEM97, GSAP, NHLRC2, PIP, PRKAG2, NALF2, AKR1C3, CLCNKB, PRX, ADH5, MLNR, NUBP2, NCR3, RRP8, SERPINB13, DNAH9,
PTPN21, SPPL2B, CRTC3, KLHL35, COL4A3, SLC38A6, PTMA, CHP2, LOC100508797, PIP4K2A, NUDT21, MAP2K2, ITGBL1, RFX1, NUMA1, MEIS3P1, PLXDC1, XK, ISL1, MIS18A, RFPL2, COMMD8, FOXO3, PRDM2, KIAA0319,
CLN3, TGFBR2, RPA1, ESR1, IL6ST, PPP1R14B, GABBR2, SRC, MT1G, ZNRF4, FAM234B, SIKE1, KHDRBS3, CDHR1, OCEL1, PODXL, MTMR7, DUSP22, MVB12B, ERC2, SLC3A2, PPP2R5D, ASRGL1, ZPBP, NPAS1,
SOD2, LOX, NFKBIB, AQP7, SQLE, KCTD5, KLHL27, RNASEH2A, LINC00472, RBM15B, ITGA5, MBNL1, SOX11, PPARG, NPEPL1, LSM12, SRPK3

Down-regulated or lower (87):
- ACKR4 (atypical chemokine receptor 4)
- ADAM28 (ADAM metallopeptidase domain 28)
- ADAM3A (ADAM metallopeptidase domain 3A (pseudogene))
- ADAR (adenosine deaminase RNA specific)
- ADCK2 (aarF domain containing kinase 2)
- AJAP1 (adherens junctions associated protein 1)
- AKT1 (AKT serine/threonine kinase 1)
- ALDH9A1 (aldehyde dehydrogenase 9 family member A1)
- ALDOA (aldolase, fructose-bisphosphate A)
- ALX3 (ALX homeobox 3)
- AMACR (alpha-methylacyl-CoA racemase)
- APOC4 (apolipoprotein C4)
- APRT (adenine phosphoribosyltransferase)
- AQP1 (aquaporin 1 (Colton blood group))
- ASGR2 (asialoglycoprotein receptor 2)
- BCL7A (BAF chromatin remodeling complex subunit BCL7A)
- BHLHE40 (basic helix-loop-helix family member e40)
- BID (BH3 interacting domain death agonist)
- BLCAP (BLCAP apoptosis inducing factor)
- BMP1 (bone morphogenetic protein 1)
- BTBD7 (BTB domain containing 7)
- BTNL2 (butyrophilin like 2)
- CA4 (carbonic anhydrase 4)
- CALM1 (calmodulin 1)
- CALR (calreticulin)
- CANX (calnexin)
- CASP2 (caspase 2)
- CASP7 (caspase 7)
- CCR9 (C-C motif chemokine receptor 9)
- CD207 (CD207 molecule)
- CD27 (CD27 molecule)
- CDC14A (cell division cycle 14A)
- CDC14B (cell division cycle 14B)
- CDKN2D (cyclin dependent kinase inhibitor 2D)
- CEBPE (CCAAT enhancer binding protein epsilon)
- CEP68 (centrosomal protein 68)
- CHCHD7 (coiled-coil-helix-coiled-coil-helix domain containing 7)
- CHMP3 (charged multivesicular body protein 3)
- CLCA2 (chloride channel accessory 2)
- CLEC1B (C-type lectin domain family 1 member B)
- CNOT4 (CCR4-NOT transcription complex subunit 4)
- COL8A1 (collagen type VIII alpha 1 chain)
- CSNK2A2 (casein kinase 2 alpha 2)
- CSTF1 (cleavage stimulation factor subunit 1)
- CYP1A1 (cytochrome P450 family 1 subfamily A member 1)
- DCUN1D4 (defective in cullin neddylation 1 domain containing 4)
- DDX18 (DEAD-box helicase 18)
- DHRS2 (dehydrogenase/reductase 2)
- DIAPH1 (diaphanous related formin 1)
- DKFZP547G183
- DLEC1 (DLEC1 cilia and flagella associated protein)
- DLGAP1 (DLG associated protein 1)
- DNAH6 (dynein axonemal heavy chain 6)
- DNAJB6 (DnaJ heat shock protein family (Hsp40) member B6)
- DTNB (dystrobrevin beta)
- EGR1 (early growth response 1)
- ELAVL1 (ELAV like RNA binding protein 1)
- ELP5 (elongator acetyltransferase complex subunit 5)
- ENSA (endosulfine alpha)
- EPAS1 (endothelial PAS domain protein 1)
- FAM149B1 (family with sequence similarity 149 member B1)
- FAM162A (family with sequence similarity 162 member A)
- FAT1 (FAT atypical cadherin 1)
- GFRA2 (GDNF family receptor alpha 2)
- GHRHR (growth hormone releasing hormone receptor)
- GNG11 (G protein subunit gamma 11)
- HDAC6 (histone deacetylase 6)
- HFE (homeostatic iron regulator)
- IGFBP1 (insulin like growth factor binding protein 1)
- IGFBP2 (insulin like growth factor binding protein 2)
- IGFBP6 (insulin like growth factor binding protein 6)
- ITGA4 (integrin subunit alpha 4)
- JPT2 (Jupiter microtubule associated homolog 2)
- KCNH6 (potassium voltage-gated channel subfamily H member 6)
- LINC00574 (long independently transcribed non-coding RNA 574)
- LSR (lipolysis stimulated lipoprotein receptor)
- MAPKBP1 (mitogen-activated protein kinase binding protein 1)
- NPR2 (natriuretic peptide receptor 2)
- PAFAH1B3 (platelet activating factor acetylhydrolase 1b catalytic subunit 3)
- PDIA6 (protein disulfide isomerase family A member 6)
- PRKACA (protein kinase cAMP-activated catalytic subunit alpha)
- RUVBL1 (RuvB like AAA ATPase 1)
- SGCB (sarcoglycan beta)
- ZNF821 (zinc finger protein 821)
- ZNF83 (zinc finger protein 83)
- ZNF862 (zinc finger protein 862)
- ZNF91 (zinc finger protein 91)
